Organism: Homo sapiens
Source: Enrichr library RNAseq Automatic GEO Signatures Human
Set type: genes differentially expressed between conditions of a GEO RNA-seq study

Up-regulated or higher (250):
ATF7IP, GATM, PLEKHG4, TM4SF18, MAML3, BTN3A2, RIN2, ATP6V1A, SLC46A3, SLC30A1, SNED1, ABI3BP, TANK, SLC1A1, SOCS5, TDRKH, KITLG, RIGI, LILRB5, HLA-E, RBMS2, GPR162, ZNF219, MAN1A1, TCN1,
FCHO1, FUCA1, TMBIM1, BTN3A3, GRPR, CD68, TIMP1, ADGRE5, RP2, SDC4, TWF2, CLIP2, ELN, RIN1, GDPD5, SSH1, LRRC71, PSMB8, LIPH, RALGPS2, RUSC2, SLC17A5, ZCCHC24, GGT8P, RAB7B,
GNG11, PRMT2IP, SPP1, CPNE5, PEAR1, NGEF, PINK1, LY96, MARCHF2, CCN5, AGFG2, PCDHB8, LGALS9, TLR3, FRMD3, ATP7A, CYB561, TMEM255B, GPR157, GRAMD1C, NOXA1, ANXA1, MRAS, SLC9A5, ZFYVE28,
RGS19, NPC2, CFB, RAB31, SOST, JUP, LIPA, CASP4, IFIT2, SH2D1B, PROS1, LMNA, KIAA1671, FOXQ1, SEPTIN10, ALDH3A1, CLDN1, ARID3A, SPTB, MANSC1, C1QTNF2, CYLD, PLEKHA4, GNG2, RILP,
TSC22D4, CLMN, CREB3L3, CNIH3, SDCBP, NCOR2, ARRDC3, DLX3, CSF2, TAP1, AOX1, ZDHHC23, SCARF1, PLCXD2, TCIRG1, ABCC3, TPCN2, HELZ2, S100A13, SLC43A2, PTGS1, AGPAT2, TM4SF1, TMEM156, NGFR,
C1orf116, CALB2, MGLL, GBP3, RAB9A, SQOR, TM4SF19, LOX, CYBRD1, SLIT2, TMEM71, HTRA1, GLRB, TTC7A, EFNA5, JAG2, PDGFB, UACA, UNC93B1, FHOD1, ARHGAP23, ID2, HSD17B11, TSPAN1, ETV1,
CTSB, SH3BGRL3, DAB2, A4GALT, LAT2, ESM1, PHLDA2, IL15, MAST4, SLC37A1, IFIT1, DNAJC12, CPNE7, ADAMTS6, PLXNA2, FLI1, CYP26B1, DOCK10, BCOR, CMAHP, SLC8B1, GNAZ, RAPH1, SP100, RALGDS,
TGFB1, PLPP2, TMCC3, TMC6, SYNE3, EMP1, FSCN1, FCRLB, IQSEC2, ANGPTL4, GSDMC, NYAP1, MAPK8IP3, PIK3CG, HLA-B, IFIT3, DBNDD2, AHNAK, PRR16, SLC12A6, ARSK, SAMD9, HES1, GM2A, CORO2A,
LSP1, NMRK1, SYNPO2, PTGES, SHC3, CTNNBIP1, GPER1, OAF, ITM2C, RP11-1070B7.2, LPIN1, PAQR5, TAPBP, TRANK1, CDK18, TOR4A, CHN1, CARD6, MLKL, CD9, CAV2, ROBO4, CISH, AKR1C2, CAPN1,
ARRDC2, SLC6A6, ANXA4, CARD19, SH3TC2, RASSF5, EMP3, FCRLA, NT5E, DHRS2, CCDC69, CSTB, RARG, TNFAIP6, ABR, ACER3, CDA, GOLGA7B, SP110, BATF2, SRGAP1, ALDH3A2, AKR1C1, GIPR, SLC30A4

Down-regulated or lower (250):
ABL1 ADAM12 ADAMTS15 ADGRA3 AFF2 AGPS AKAP12 AKIP1 AMMECR1 ANKRD1 ANKRD55 ANXA2 AOAH APBA2 APOO AR ARHGAP22 ARHGEF6 ARID5A ARMC10P1 ARMC9 ARSJ ASPNAT ATP8B1 AUTS2
AZIN2 BABAM2 BAG2 BDNF C17orf58 C1QTNF9B C6orf141 CACHD1 CAVIN3 CCDC14 CCL2 CD24 CD70 CDH3 CEP250 CFAP119 CH17-124M20.1 CHST7 CHSY1 CKAP4 CMTM7 CNKSR1 CNN1 CNTN1 COL1A1
COL4A6 CPA6 CRADD CUL4B DAPK1 DCBLD2 DCUN1D2 DHCR24 DIS3L DISP1 DLL1 DNAJB1 DNM1 DPYSL3 DRAXIN DST EBF1 EFEMP1 EMC1 EML5 ENO4 ENTPD7 EPHA4 ERFE ERRFI1
ESPNL ETNK2 ETS2 EZR F2R FGF13 FGFBP3 FHL2 FILIP1L FMN2 FNDC5 FOXC1 FSTL1 GABARAPL1 GAD1 GALNT17 GCNT1 GJC1 GORASP2 GPN1 GPT2 GRK3 GSX2 HAS3 HIP1
HIVEP3 HMGA2 HPD HS6ST2 HSPA12A IGF2BP2 IL17D IL6R INHBE IRX1 KAZN KHDRBS3 KIF13A KIFC3 KTN1 L1CAM LACTB LYPD1 MAD2L2 MAP2K4 MAPKAP1 MEST MGP MICAL3 MIIP
MLLT1 MMP17 MMP24 MOXD1 MRPL33 MSH5-SAPCD1 MYH10 MYO1E NCS1 NEXN NFIB NFIL3 NLGN4X NOS2P2 NRXN3 NTRK2 NUAK1 NUDT16 OAT OSBPL10 OVCH1 PDE8A PDGFRB PDIA5 PEA15
PFN2 PGM2L1 PHLPP2 PKIB PLCB1 PLCE1 PLOD1 POLRMT POPDC1 POPDC3 PPP2R3A PPTC7 PRAG1 PREP PRICKLE1 PRTG PTGER2 PTK7 PTN PTPN1 PTPRJ PXDN PXMP2 QPCTL QRFP
RAPGEF1 RBM24 RFX2 RGS20 RIMBP3B RNF216 RP11-174O3.3 RPGRIP1L RPS27L RPSAP52 SAXO6 SCD5 SDC2 SDK1 SEMA7A SFN SFRP1 SH3RF2 SHTN1 SLC16A1 SLC16A14 SLC16A2 SLC16A9 SLC25A33 SLC66A2
SLC9D1 SLCO5A1 SNAP25 SNX25 SOCS2 SORBS2 SOX21 SPAG17 SPECC1 SPOCK1 SPRED1 SRPX2 STAC STAMBP SULF2 SVIL2P SYTL2 SYTL5 TACR1 TCEA1 TENM2 TENT5A TENT5B TEX15 TGFB2
TGIF2 TMEM131L TMEM54 TMTC1 TNIK TOX3 TPM2 TRIM62 TRNP1 TSHZ1 TUB TUFT1 UBAP1 UBASH3B UBE2R2 UNC5C USP31 UST UXS1 VAV3 WNT5A WWC2 XKR4 ZHX2 ZNF395

Set: U251 U87 Transduced Nanep5 GSE121092 3
Study: GSE121092
